Organism: Homo sapiens
Source: Enrichr library LINCS L1000 Chem Pert
Set type: genes differentially expressed after treatment with a drug or compound
Resource: https://clue.io/

Up-regulated or higher (72):
- PRCP (prolylcarboxypeptidase)
- CNOT8 (CCR4-NOT transcription complex subunit 8)
- ATN1 (atrophin 1)
- ADH5 (alcohol dehydrogenase 5 (class III), chi polypeptide)
- IL17RC (interleukin 17 receptor C)
- ARHGAP26 (Rho GTPase activating protein 26)
- LGI1 (leucine rich glioma inactivated 1)
- INHBE (inhibin subunit beta E)
- PKP3 (plakophilin 3)
- ATP11A (ATPase phospholipid transporting 11A)
- ITGB3 (integrin subunit beta 3)
- ZNF783 (zinc finger protein 783)
- PWP1 (PWP1 homolog, endonuclein)
- MIA2 (MIA SH3 domain ER export factor 2)
- PAX4 (paired box 4)
- SNCA (synuclein alpha)
- NEU2 (neuraminidase 2)
- ZNHIT2 (zinc finger HIT-type containing 2)
- ITGA8 (integrin subunit alpha 8)
- NPBWR2 (neuropeptides B and W receptor 2)
- CEP72 (centrosomal protein 72)
- AKR1A1 (aldo-keto reductase family 1 member A1)
- HDC (histidine decarboxylase)
- CLU (clusterin)
- ANKRA2 (ankyrin repeat family A member 2)
- C11orf71 (chromosome 11 open reading frame 71)
- ADA (adenosine deaminase)
- JPT2 (Jupiter microtubule associated homolog 2)
- CARMIL1 (capping protein regulator and myosin 1 linker 1)
- IL21R (interleukin 21 receptor)
- NR2F6 (nuclear receptor subfamily 2 group F member 6)
- ASAP2 (ArfGAP with SH3 domain, ankyrin repeat and PH domain 2)
- ENSA (endosulfine alpha)
- CDK10 (cyclin dependent kinase 10)
- TM4SF1 (transmembrane 4 L six family member 1)
- JUN (Jun proto-oncogene, AP-1 transcription factor subunit)
- CCL25 (C-C motif chemokine ligand 25)
- UTP14A (UTP14A small subunit processome component)
- NPAS1 (neuronal PAS domain protein 1)
- UBQLN2 (ubiquilin 2)
- ETV2 (ETS variant transcription factor 2)
- RTN3 (reticulon 3)
- HUNK (hormonally up-regulated Neu-associated kinase)
- PMP22 (peripheral myelin protein 22)
- PLCE1 (phospholipase C epsilon 1)
- AKIRIN2-AS1
- PATJ (PATJ crumbs cell polarity complex component)
- CA14 (carbonic anhydrase 14)
- CEP97 (centrosomal protein 97)
- IFT81 (intraflagellar transport 81)
- XPNPEP2 (X-prolyl aminopeptidase 2)
- EXT1 (exostosin glycosyltransferase 1)
- KDM4A (lysine demethylase 4A)
- CEP68 (centrosomal protein 68)
- ASB4 (ankyrin repeat and SOCS box containing 4)
- APEH (acylaminoacyl-peptide hydrolase)
- ATG9A (autophagy related 9A)
- ALMS1 (ALMS1 centrosome and basal body associated protein)
- CBLL1 (Cbl proto-oncogene like 1)
- APOE (apolipoprotein E)
- AP1M2 (adaptor related protein complex 1 subunit mu 2)
- GYS1 (glycogen synthase 1)
- HUS1 (HUS1 checkpoint clamp component)
- CPED1 (cadherin like and PC-esterase domain containing 1)
- VIPAS39 (VPS33B interacting protein, apical-basolateral polarity regulator, spe-39 homolog)
- NCK1 (NCK adaptor protein 1)
- CREB3L1 (cAMP responsive element binding protein 3 like 1)
- DECR2 (2,4-dienoyl-CoA reductase 2)
- ARHGAP28 (Rho GTPase activating protein 28)
- CFAP68 (cilia and flagella associated protein 68)
- ASRGL1 (asparaginase and isoaspartyl peptidase 1)
- CLCNKB (chloride voltage-gated channel Kb)

Down-regulated or lower (16):
ADRB2 AMZ2 APBB2 ATP6V1D BEND5 BMP1 CALR CRYBB1 DAXX DNAJC1 DPP3 EML3 HNRNPL POP4 PTPRK ZMYM2

Gene list: CPC006 SW948 6H-niguldipine hydrochloride-10.0
